BAY 61-3606
Homo sapiens, Harmonizome dataset DeepCoverMOA Drug Mechanisms of Action

Link: https://pubchem.ncbi.nlm.nih.gov/compound/10200390
Set type: drug perturbation
Association: gene-small molecule associations by differential expression of gene following small molecule perturbation
Measurement: protein expression by mass spectrometry

High expression (100):
- ICAM5 (intercellular adhesion molecule 5)
- F5 (coagulation factor V)
- CDKN1A (cyclin dependent kinase inhibitor 1A)
- GDF15 (growth differentiation factor 15)
- NR4A2 (nuclear receptor subfamily 4 group A member 2)
- AXIN2 (axin 2)
- YJU2B (YJU2 splicing factor homolog B)
- TMUB1 (transmembrane and ubiquitin like domain containing 1)
- NDOR1 (NADPH dependent diflavin oxidoreductase 1)
- KMT2C (lysine methyltransferase 2C)
- TNFRSF10D (TNF receptor superfamily member 10d)
- AREG (amphiregulin)
- MSX1 (msh homeobox 1)
- KMT2B (lysine methyltransferase 2B)
- FBXL8 (F-box and leucine rich repeat protein 8)
- CLK1 (CDC like kinase 1)
- NGRN (neugrin, neurite outgrowth associated)
- CDC37 (cell division cycle 37, HSP90 cochaperone)
- SESN2 (sestrin 2)
- PLD6 (phospholipase D family member 6)
- ZNF624 (zinc finger protein 624)
- SIRT7 (sirtuin 7)
- PER2 (period circadian regulator 2)
- FBXL6 (F-box and leucine rich repeat protein 6)
- SGSH (N-sulfoglucosamine sulfohydrolase)
- ATF3 (activating transcription factor 3)
- POLR1D (RNA polymerase I and III subunit D)
- SYTL1 (synaptotagmin like 1)
- NAXD (NAD(P)HX dehydratase)
- PPP2R3C (protein phosphatase 2 regulatory subunit B''gamma)
- H2AC18 (H2A clustered histone 18)
- RNASE4 (ribonuclease A family member 4)
- SERPINB5 (serpin family B member 5)
- BTBD3 (BTB domain containing 3)
- LARGE2 (LARGE xylosyl- and glucuronyltransferase 2)
- SPPL2B (signal peptide peptidase like 2B)
- C1QTNF3 (C1q and TNF related 3)
- WDR90 (WD repeat domain 90)
- KLHL17 (kelch like family member 17)
- CDCA5 (cell division cycle associated 5)
- MYH3 (myosin heavy chain 3)
- TTC13 (tetratricopeptide repeat domain 13)
- CCNT2 (cyclin T2)
- TMEM128 (transmembrane protein 128)
- MTG2 (mitochondrial ribosome associated GTPase 2)
- ZKSCAN1 (zinc finger with KRAB and SCAN domains 1)
- CCDC158 (coiled-coil domain containing 158)
- TP53 (tumor protein p53)
- COASY (Coenzyme A synthase)
- CLK3 (CDC like kinase 3)
- ALAS1 (5'-aminolevulinate synthase 1)
- PRG4 (proteoglycan 4)
- MDM2 (MDM2 proto-oncogene)
- ARVCF (ARVCF delta catenin family member)
- RHOD (ras homolog family member D)
- RUBCN (rubicon autophagy regulator)
- SLC30A1 (solute carrier family 30 member 1)
- CRY2 (cryptochrome circadian regulator 2)
- ZNF629 (zinc finger protein 629)
- COL14A1 (collagen type XIV alpha 1 chain)
- NRXN3 (neurexin 3)
- E2F7 (E2F transcription factor 7)
- SRA1 (steroid receptor RNA activator 1)
- HBA1 (hemoglobin subunit alpha 1)
- TMED3 (transmembrane p24 trafficking protein 3)
- CDK9 (cyclin dependent kinase 9)
- ENTPD2 (ectonucleoside triphosphate diphosphohydrolase 2)
- PGBD2 (piggyBac transposable element derived 2)
- SBNO2 (strawberry notch homolog 2)
- WDR81 (WD repeat domain 81)
- CFAP58 (cilia and flagella associated protein 58)
- DPP7 (dipeptidyl peptidase 7)
- GAS6 (growth arrest specific 6)
- PML (PML nuclear body scaffold)
- IGFBP3 (insulin like growth factor binding protein 3)
- ECHDC3 (enoyl-CoA hydratase domain containing 3)
- FRMD8 (FERM domain containing 8)
- PHLDA3 (pleckstrin homology like domain family A member 3)
- CLK4 (CDC like kinase 4)
- MBLAC2 (metallo-beta-lactamase domain containing 2)
- SAXO6 (stabilizer of axonemal microtubules 6)
- TNFRSF10B (TNF receptor superfamily member 10b)
- SETD5 (SET domain containing 5)
- PTPRB (protein tyrosine phosphatase receptor type B)
- MRM2 (mitochondrial rRNA methyltransferase 2)
- ITPRIP (inositol 1,4,5-trisphosphate receptor interacting protein)
- CES2 (carboxylesterase 2)
- TNPO2 (transportin 2)
- SETD6 (SET domain containing 6, protein lysine methyltransferase)
- VTN (vitronectin)
- EAF1 (ELL associated factor 1)
- DALRD3 (DALR anticodon binding domain containing 3)
- RWDD2B (RWD domain containing 2B)
- PRR14 (proline rich 14)
- SLC27A3 (solute carrier family 27 member 3)
- IRS2 (insulin receptor substrate 2)
- NPDC1 (neural proliferation, differentiation and control 1)
- JAG1 (jagged canonical Notch ligand 1)
- TIMP3 (TIMP metallopeptidase inhibitor 3)
- WHR1 (winged helix repair factor 1)

Low expression (100):
- CREBZF (CREB/ATF bZIP transcription factor)
- PRKCH (protein kinase C eta)
- RNF115 (ring finger protein 115)
- MT2A (metallothionein 2A)
- BTBD8 (BTB domain containing 8)
- JPT1 (Jupiter microtubule associated homolog 1)
- NABP1 (nucleic acid binding protein 1)
- CDC25C (cell division cycle 25C)
- PHLPP1 (PH domain and leucine rich repeat protein phosphatase 1)
- HOXA9 (homeobox A9)
- SYTL3 (synaptotagmin like 3)
- EXO1 (exonuclease 1)
- MAGEF1 (MAGE family member F1)
- CDC25B (cell division cycle 25B)
- RCAN3 (regulator of calcineurin 3)
- RRM2 (ribonucleotide reductase regulatory subunit M2)
- VWA1 (von Willebrand factor A domain containing 1)
- NES (nestin)
- STK17B (serine/threonine kinase 17b)
- CDKN3 (cyclin dependent kinase inhibitor 3)
- TTLL5 (tubulin tyrosine ligase like 5)
- IFT22 (intraflagellar transport 22)
- HNRNPA1 (heterogeneous nuclear ribonucleoprotein A1)
- GRB7 (growth factor receptor bound protein 7)
- RAD51AP1 (RAD51 associated protein 1)
- ZNF814 (zinc finger protein 814)
- CEP55 (centrosomal protein 55)
- PXMP4 (peroxisomal membrane protein 4)
- IVNS1ABP (influenza virus NS1A binding protein)
- ODC1 (ornithine decarboxylase 1)
- SGSM1 (small G protein signaling modulator 1)
- ARHGAP19 (Rho GTPase activating protein 19)
- DONSON (DNA replication fork stabilization factor DONSON)
- RAD51 (RAD51 recombinase)
- LZTS1 (leucine zipper tumor suppressor 1)
- ATXN2 (ataxin 2)
- ZNF584 (zinc finger protein 584)
- RTN4R (reticulon 4 receptor)
- NOTCH3 (notch receptor 3)
- CEP97 (centrosomal protein 97)
- KIAA0586 (KIAA0586)
- ZRANB1 (zinc finger RANBP2-type containing 1)
- HMGCS1 (3-hydroxy-3-methylglutaryl-CoA synthase 1)
- N4BP2L2 (NEDD4 binding protein 2 like 2)
- CCNF (cyclin F)
- FBXL3 (F-box and leucine rich repeat protein 3)
- ATAD5 (ATPase family AAA domain containing 5)
- MCM8 (minichromosome maintenance 8 homologous recombination repair factor)
- PSRC1 (proline and serine rich coiled-coil 1)
- DIAPH3 (diaphanous related formin 3)
- NDC80 (NDC80 kinetochore complex component)
- BRCA1 (BRCA1 DNA repair associated)
- CCDC138 (coiled-coil domain containing 138)
- HAUS7 (HAUS augmin like complex subunit 7)
- ZCCHC2 (zinc finger CCHC-type containing 2)
- BSDC1 (BSD domain containing 1)
- NECTIN3 (nectin cell adhesion molecule 3)
- ATXN7L3B (ataxin 7 like 3B)
- SHROOM1 (shroom family member 1)
- HELLS (helicase, lymphoid specific)
- ZGRF1 (zinc finger GRF-type containing 1)
- ADGRF1 (adhesion G protein-coupled receptor F1)
- NUF2 (NUF2 component of NDC80 kinetochore complex)
- LCORL (ligand dependent nuclear receptor corepressor like)
- RNF187 (ring finger protein 187)
- CDCA7 (cell division cycle associated 7)
- TCF12 (transcription factor 12)
- HAS3 (hyaluronan synthase 3)
- PRELID1 (PRELI domain containing 1)
- CCNB2 (cyclin B2)
- CYP24A1 (cytochrome P450 family 24 subfamily A member 1)
- POLQ (DNA polymerase theta)
- AKAP12 (A-kinase anchoring protein 12)
- LYSMD3 (LysM domain containing 3)
- TMUB2 (transmembrane and ubiquitin like domain containing 2)
- MDM4 (MDM4 regulator of p53)
- TTC31 (tetratricopeptide repeat domain 31)
- C1orf226 (chromosome 1 open reading frame 226)
- ZKSCAN8 (zinc finger with KRAB and SCAN domains 8)
- CCPG1 (cell cycle progression 1)
- TULP4 (TUB like protein 4)
- ID1 (inhibitor of DNA binding 1)
- REXO5 (RNA exonuclease 5)
- PHLPP2 (PH domain and leucine rich repeat protein phosphatase 2)
- ZNF799 (zinc finger protein 799)
- FAR2 (fatty acyl-CoA reductase 2)
- PTTG1 (PTTG1 regulator of sister chromatid separation, securin)
- TIMP2 (TIMP metallopeptidase inhibitor 2)
- KNL1 (kinetochore scaffold 1)
- GAS2L3 (growth arrest specific 2 like 3)
- MEF2A (myocyte enhancer factor 2A)
- APOL2 (apolipoprotein L2)
- HMGCR (3-hydroxy-3-methylglutaryl-CoA reductase)
- FAM111B (FAM111 trypsin like peptidase B)
- CCDC14 (coiled-coil domain containing 14)
- C6orf62 (chromosome 6 open reading frame 62)
- ASPM (assembly factor for spindle microtubules)
- UBE2J1 (ubiquitin conjugating enzyme E2 J1)
- STIL (STIL centriolar assembly protein)
- SYTL4 (synaptotagmin like 4)
